# BRD-K93340102

Organism: Homo sapiens
Source: Harmonizome dataset LINCS L1000 CMAP Chemical Perturbation Consensus Signatures
Set type: small molecule perturbation
Association: gene-small molecule associations by differential expression of gene following small molecule perturbation
Measurement: gene expression by L1000 assay

Increased expression (24):
- NUP85 (nucleoporin 85)
- EPHB2 (EPH receptor B2)
- NSDHL (NAD(P) dependent 3-beta-hydroxysteroid dehydrogenase NSDHL)
- INSIG1 (insulin induced gene 1)
- FDPS (farnesyl diphosphate synthase)
- LLGL2 (LLGL scribble cell polarity complex component 2)
- E2F2 (E2F transcription factor 2)
- WBP2 (WW domain binding protein 2)
- CALB1 (calbindin 1)
- TNFRSF17 (TNF receptor superfamily member 17)
- LSS (lanosterol synthase)
- MSMO1 (methylsterol monooxygenase 1)
- FDFT1 (farnesyl-diphosphate farnesyltransferase 1)
- SQLE (squalene epoxidase)
- SOHLH2 (spermatogenesis and oogenesis specific basic helix-loop-helix 2)
- KISS1 (KiSS-1 metastasis suppressor)
- STAMBPL1 (STAM binding protein like 1)
- MVD (mevalonate diphosphate decarboxylase)
- FGF8 (fibroblast growth factor 8)
- CYP51A1 (cytochrome P450 family 51 subfamily A member 1)
- NOS2 (nitric oxide synthase 2)
- RO60 (Ro60, Y RNA binding protein)
- PQBP1 (polyglutamine binding protein 1)
- CDK3 (cyclin dependent kinase 3)

Decreased expression (14):
PGAM1 LSM5 OR7A5 RRM1 TMPRSS11D RIPK4 TNFSF12 PRKCD PLCXD1 DHFR RGCC OR1F1 TBCA SEMA4F
